# 24hr chlorpromazine

Organism: Rattus norvegicus
Source: Enrichr library TG GATES 2020
Set type: genes differentially expressed in rat or human cells and tissues after a compound
Resource: https://toxico.nibiohn.go.jp/english/

Genes (1133):
Usp39, Dctpp1, Gnl2, Ppcs, Ptgr3, Igtp, Aqp8, Arhgap11a, Gsr, Ppdpf, Apol7a, Erp29, Evl, Atp6v1h, Adgre1, Aldoa, Ubr3, Tom1l2, Ssx2ip, Fan1, Acaca, Pofut2, Fem1c, Them4, Casp8,
Lrrn4, Gucy1b2, Wdr45, Ahcyl1, Kdm5c, Sh3bgrl3, Vwa8, Impact, Nolc1, LOC684841, Itgb3bp, Cdip1, Myo6, Tcf19, Nxt2, Mettl16, Psmd3, Nop53, Mcts2, Fam174c, Pdp2, Rnf141, Esrrg, Wfdc3, Psmc3,
Fitm2, Tsr1, Pea15, Pex39, Rcbtb2, Cyp4a1, Plcb1, Prelp, GM14744, RT1-Da, Lilra5, Axl, Tdg, Fabp5, Atp11a, AMD2, LOC102550824, RT1-S3, Tnfsf13, Irs3, Tbc1d31, Aadac, Anpep, Cdkn2c, Slc4a4,
Tap1, Psmd9, Sestd1, Pald1, Slc1a4, Nupr1, Rdh11, LOC100909739, Exosc5, Ndufa5, Arl4a, Coq8a, Ier2, Shank2, Dclre1a, Dcn, Ablim1, Fcer1g, Shcbp1, Crem, Hectd1, Foxa3, Ptgr1, Ptpn21, Cyp4f6,
Cyp4a3, Per2, Ftcd, Auh, Pycard, Rig1, Mapk8, Cox14, Tfec, Dlgap5, Ms4a6a, Exoc5, Sgcb, Id1, Chodl, Fasn, Tspan13, Sgms1, Aurkb, Popdc2, Hacd2, Ciapin1, Mbd2, Kif20a, Atp1b1,
Ctsd, Mgp, Slc6a6, Chchd7, Anxa7, Ccdc80, Acyp2, Fn3k, Zfand2a, Pabpc1l2a, Ccno, Smad5, Slc20a1, Pex19, Gchfr, Glrx, TPRGL, Mrs2, Kyat1, TRIM34B, Phkb, Fam91a1, Cd68, Cpn1, Cidea,
Hey1, Cth, Ech1, Higd1a, Slc39a10, Il33, Iqgap3, Tuba4a, Etf1, Chuk, Mlycd, Slc1a3, Melk, Cxcl2, Samd9l2, Glod4, Sez6, Tomm20, Ppp1r2, Dido1, Trim26, Bdh1, Dpy19l1, Prelid3b, Glt8d1,
LOC100909491, Spart, Ifrd1, Slc39a8, Fmo5, Serpinh1, Rhbdf1, Mbnl2, Slc46a1, Tmem47, Thrsp, Nqo1, Aqp9, Slc9a9, Adprm, Pvr, Leprot, Fyb1, Ttc8, Mafg, Kmo, Mterf3, Psmb8, Slc22a23, Upf2,
Rcan1, Spink1, Tmem163, Etfrf1, Ptrh1, MCHM2, Knstrn, Ube2b, Polr1f, Nfkbia, Mx2, Lix1l, Aldh5a1, Sert1, Nt5dc2, Rasgef1b, Raph1, Colq, Plau, Mlc1, Celf1, Cldnd1, Zfand2b, Tor1a, Lipc,
Sppl2a, Mdh1, Saxo6, Cpsf2, Gsta3, Otub2, Adgrf5, Chpt1, Il13ra2, Mdp1, Cd38, Hsd11b2, Slain2, Adck5, Tra2a, Esm1, IRGM1, Lmcd1, Plxnb2, Foxred1, Flna, Cadm1, Trmt6, Acer2, Myh10,
Srsf4, Rbl1, Rybp, Ifi27l2a, Myo5b, Ginm1, Pex11a, Rcan2, Homer2, Snx10, Fmo2, Irf9, Eri2, Spmip11, Pmp22, LOC102553917, Cyp2j4, Srsf1, Hes6, Nuf2, Il1rn, Oas1a, Fads2, Ccdc90b, Serpinb9,
Slc17a1, Cyp1a1, St6galnac4, Atp6v0e1, Slc45a3, Mapk9, Ppp2ca, Rac2, Washc4, Ppm1k, LOC100910973, Cish, Ptprf, Gstp3, Pcbp2, Ubac1, Wrap73, Phtf2, Coro1c, Pdia6, Ndst1, Gpr146, Psmd13, H2az1, Tubb2a,
Ca2, Cyp1a2, Awat1, Alg10, Rpp40, Abcb1a, Hao1, Acp5, Fbxo30, Sar1b, Gja4, Bnip3l, Igfbp1, Gemin4, Abhd11, Manea, Atraid, Pdf, Fbxo27, ZFP750, Nbn, Jagn1, Scd, R3hdm2, Ifnar2,
Abcd3, Acmsd, Omd, Trak2, Bdh2, Tmem14c, Pxmp4, C1qc, Tmem161b, Nr1d2, Pnkd, Kif18b, Rdx, Med4, Acp6, Mrpl12, Ccpg1, Actn1, Acot1, Abhd15, Ninj2, Nr1i2, Aldh1a1, Ppp2r2d, Myd88,
Cklf, Mcm5, Dusp6, Ppox, Lox, Dock9, Bmf, Calm1, Rogdi, C1qa, Lgals1, U2af1, Ak6, Snrpa, Abca8a, Yipf1, GM13377, Tars2, Atf7ip, Ppp1r27, Eif2b3, Cgn, Nmral1, Nr1i3, Cyp2b3,
Myo1b, Cxcl12, Irf1, Psmd12, Zfp639, Dap, Selenon, Sox4, Pnpla8, Scly, Pptc7, Prss23, C2cd2, Slfn3, Dhx58, LOC100910237, Coa5, Clint1, Kif21a, Pals1, Igfals, Limk2, Cxcl10, Samd8, Parl,
Crebzf, Dennd1b, Trub1, Ap1s2, Gpr108, Snrpb2, Nudt3, Rnf26, Dact2, Ube2j2, Polr1d, Acsl3, Plin2, C1S1, Lgals3bp, Orc3, Kank2, Klf15, Hnrnpa2b1, Zfp958l1, Tm4sf4, Ccdc86, Osgin1, Tbc1d15, Irf6,
Plxna2, Slc25a33, Ttk, Abcb9, Cyp3a9, Sdc1, Rpp21, Flad1, Agpat3, Cct8, Me1, Cab39, Mink1, Cald1, Lamp2, Hps1, Cryl1, Arl6ip1, Junb, Afp, Cimap1b, Il18bp, Slc17a3, Gbp7, Lcmt1,
Smim20, Fam216a, Tep1, Top2a, Dynlt3, Ube4b, Egln3, H6pd, Cdca8, Slc43a2, Gbe1, Adcy10, Uqcc4, Panx1, Caprin2, Tbx3, Lims2, Pdcd4, Pla2g4a, Isca1, Timm10b, Aurka, LOC102557354, Igsf11, Fam222a,
Slc22a4, Ddc, Decr1, Def8, Ldaf1, Smim1, Tm7sf2, Rab40b, Akr1b1, Cyb5b, Ctsc, Mx1, Tcea3, Gys2, Akr1c1, Abcc3, Socs2, Dgat1, Agxt, Ndufaf4, Tfe3, Pcsk6, Glrx5, Upf3b, Ddx60,
Stard5, Smc2, Fnip1, Srd5a1, Fbxo9, Adamts9, Ptdss2, Wdr43, Tsc22d1, Xpot, Bmp2k, Cenpk, Slc25a10, Map4k4, Acly, Crym, Gzma, Rapgef5, Fgr, Lrrc40, Evi2b, Cav2, Aldh1b1, Timm8a1, Cyp2j3,
Mcpt1, Dnaja4, Dhdds, Stat1, Oxnad1, Faf2, Ca3, Pmm1, Faxdc2, Bag5, Gatm, Tnfrsf11b, Hao2, Dclre1b, Ctf1, Siae, Ccn2, Ifgga2l1, Calr, Eif1ad, Xpnpep2, Adam22, Nrep, Dao, Gde1,
Rnf213, Acot13, Sun2, Shld2, Parpbp, Ifih1, Mlec, Trim5, Fgf1, Dipk2a, Setd4, Clec14a, Mafb, Rrbp1, Myl9, Wasl, Slc13a4, Map3k12, Phtf1, Rfx5, Adss1, Lclat1, Acot12, Tmem38b, Ehbp1,
Fbxw2, Ltv1, Pink1, Pon3, Got1, Rsrc2, Psme4, Maf1, Hacl1, Rnf144a, Arhgap42, Dhx40, Pclaf, Psmc5, Slco1b2, Spon2, Ccl6, Stab2, Scrn1, Aco1, Ptgs1, Slc25a17, Kif11, Dtymk, Tmem141,
Yrdc, Arhgef19, Smtn, S100pbp, Ctps1, Daam1, Serpina6, Epm2aip1, C1h19orf12, Itgb2, Slc25a28, Cdk7, Creg1, Tor1b, Ino80c, Tent2, Trib3, Slc7a2, Cmtm6, Ltbr, Zfp426, Tat, Ifitm3, Gmps, Tmpo,
Cdk1, Cxcr4, Bcl6, Acot7, Fcgr3a, Cds1, Creb3l3, Hibch, Casp7, Mgat4b, Aspm, Cyp4f1, Mtap, Atp23, Ubxn2a, Pdzph1, Cltb, Cyp2c22, Sdc2, Coa7, Slc2a5, Nat8f4, Tmem62, Gmfb, Loxl2,
Ufd1, Acot3, Gckr, Mbnl3, Abi3bp, Enc1, Gatd3a, Pyroxd2, Ctnnal1, Timm17a, Rangrf, Arhgap1, Birc2, Sclt1, Nisch, Helz2, Ankrd28, Klhl7, Rprm, Gnl3, Wdr3, Akr1c3l1, Alas1, Cfdp1, Gpnmb,
Ggcx, Ghitm, Pla2g12a, Podxl2, Gstm4, Cdk14, Hacl2, Plaa, Camsap2, Adh1c, Tmem140, Tef, Chic2, Ifi44, Hadha, Micu2, Fgl2, Ccdc6, Rb1, Crip2, Tbrg4, Por, Cyp4f4, Spring1, Tnfrsf1a,
Decr2, Ahcy, Mro, Trmt61a, Uba7, C8a, Fam8a1, Atrn, Mmp15, Ccl9, Cebpb, Tril, Spsb1, Xiap, Ugt2b34l1, Lrrfip1, Slc25a20, Ptgr2, LOC100911030, Psip1, Shmt2, Hsd17b2, C8h11orf52, Coa4, Gprc5c,
Nploc4, Gtf3a, Tnfrsf12a, Gadd45a, Mcrip2, Stk24, Tfb2m, Ndufs3, Mlxipl, Plxnb1, Pik3cb, Desi2, Pex16, Ppargc1b, C2h4orf46, Tyms, Tmem98, Acyp1, Nip7, Sesn1, Apobec1, Dpysl2, Xbp1, Epha2, Hes1,
Edc3, Yaf2, Slc25a23, Cipc, Rab21, Ccnb2, Sdhd, Tppp, Slc12a2, Pcmt1, Carhsp1, Slc16a7, Foxh1, Abhd13, Arl6ip4, Fads1, Angptl2, Gask1b, Kiaa0232, Acadvl, Cxxc1, Mrpl34, Rarres1, Fcna, Cyp4b1,
Bet1l, Mff, Psmb9, IGF1SL2, METTL7A1, Spidr, Atosa, C11h21orf91, Degs1, Fbxo5, Acot4, Gpt, Prune2, Acsm3, Akip1, Ripply1, Rpn1, Gas2l3, Vmp1, Dab1, Slc22a5, Glyat, Col6a3, Inhba, Tpmt,
Shmt1, Hycc2, Cacna1f, Akap7, Tent5a, Hsd17b7, Kif22, Cnot6l, Pter, Lap3, Ppan, Gas5, Mrpl47, Stac3, S100a8, Abcc6, Ppp1r3b, Tatdn2, Aplnr, Tmem144, Ociad2, Rrp12, Col1a1, Fam149a, Herc3,
Tmsb4x, Hmmr, Ppm1l, Obp3, Cpt2, Colec12, Baz1a, Bex3, Maob, Prkaa1, Adar, Anxa1, Pdxkl1, Ccnyl1, Emilin1, Mfsd2a, Tfpt, Ly6e, Tpm4, Hsd17b13, Vipas39, Slc28a2, Hnrnpm, Prkaca, Ddit4,
C8h15orf61, Nap1l1, LOC102549726, Paxip1, Npas2, Foxa2, Usp18, Asns, Txlng, Ppih, Fabp3, Hacd3, Nectin2, Fbn1, Epb41l5, Cks2, Cpa3, Zftraf1, Proser1, Gbp2, Marcks, Slfn5, Fam120b, Rbm18, Ptpn12,
Isg15, Pld4, Atpsckmt, Plaat1, Tagln2, Rab30, Abcg2, Sik3, Abcc2, Snx21, Arrdc3, Clec4f, Abcc8, Xrcc6, Id4, Prc1, Cyp17a1, Ednra, St3gal6, Atp2b2, Rab38, Pgcka1, Tubb4b, Mest, Mtch2,
Tnfaip1, Med29, Tmem120a, Hpgds, Slc25a32, Mrpl20, Gtf2b, Kctd5, Lgals2, Slc38a2, Ilf2, Col5a2, Col3a1, Blcap, Cgrrf1, Dut, Gpd1l, Fgf21, Cirbp, Prkcb, Znhit3, Parp14, Nrbp2, Lamtor3, Ppard,
Mtmr4, Adam6, Slc3a2, Fdx2, Rchy1, Ttc1, Vamp4, Pld1, Aig1, Stab1, Hgd, Tap2, Tsku, Tbcc, Pdrg1, Kgd4, Gck, Rasgrp2, Csf1r, Sod3, Dnajc9, Gtpbp4, Pklr, Crebl2, Smim26,
L3hypdh, Ermp1, Cotl1, Sult1c3, Ube2g2, Nceh1, Stau2, Kynu, Sys1, Ncaph, Zdhhc23, Ube2l6, Cdc20, Dhcr7, C1h11orf24, Cdc42ep3, Rfc3, Pbk, Steap3, Col1a2, Cyp3a23-3a1, Rabac1, Pygl, Ect2, Nox4,
NCR3-PS, Ly86, Slc25a25, Rtp3, Sgf29, Klf3, Bnip3, Hyou1, LOC100912041, Chchd3, Slc8a1, Thoc5, Pak1ip1, Rfc1, Pdlim1, Hdac11, Sec61b, Ttc3, Flot2, Gucd1, Upb1, Slc26a8, Pltp, Tlcd4, Ackr4,
Sectm1b, Mreg, Ube2j1, Rbfa, Scarb2, Zfp703, Sik2, Os9, Fn3krp, Cpap, Aif1, Lypla1, Cdc23, Col14a1, Sanbr, Tysnd1, Avpr1a, Pdia5, Mgme1, As3mt, Anxa5, Parp9, Fndc3a, Cbfb, Ube2t,
Tp53i13, Rtp4, Tmed5, Dnajb4, C1rl, Miox, Pim3, Crat, Wipf1, Arhgef28, Acad11, Prodh1, Vnn1, Timm9, Epb41, Pals2, Psma7, Afg3l2, Gadd45b, Khdrbs3, Rdh14, Gstk1, Hfe, Tnk2, Retreg1,
Golim4, Mios, Adarb1, Slc17a2, Dnttip1, Dock6, Hadhb, Paqr9, Kifc1, Anxa3, Slc16a10, Sult1c2a, Eci1, Plvap, Coq10b, Srxn1, Hmgcr, Cd5l, Usp2, Cyp8b1, Itpr1, Dzip3, Slc17a4, Tex264, Aco2,
Cnpl, Lancl1, Rell1, Dnajc21, Pttg1, Dhtkd1, Spc24, Il1r1, Rnf151, Sh3glb1, Noct, Dst, Zfp933, Tkfc, Fbxo21, Timm21, Atl2, Lima1, Papss2, Manba, Gpam, Eif4ebp3, Hmgn3, Acot2, Mt2,
Cdc37l1, Asl, Slc25a42, Acbd6, Usp8, Vcpip1, Parp2, Herpud1, Nnmt, Kcmf1, Cpt1a, Cd74, Spc25, Tnnc2, Tmem53, Lrat, Immt, Mid1ip1, Dph3, Ttyh3, Ctsl, Tubb5, Tango2, Pigy, Rbp7,
Jmjd6, Hltf, Selenos, Nusap1, Adipor2, Erp44, Nags, H4cl1
